ABHD11
Homo sapiens, CM4AI KOLF21J CRISPRi Gene Perturbation Atlas, Harmonizome

Up-regulated genes (274):
CXCR5, PSCA, FAM161B, CACNG3, PMAIP1, B3GNT6, BFSP2, RPL22L1, DCAF10, SORD, HPS1, PDC, OR2A1, MYDGF, SPINK13, FGF10, SMIM5, GPRC5A, FAM3D, MRPL47, PPP1R3G, ACR, NNMT, CTRB1, LRRC15,
CSTA, ITGB7, S100A1, HCN2, DGCR2, GLT6D1, SLC26A9, GBP1, DYNLT2, LMX1B, TRPS1, GDNF, MMP10, SLC36A2, APOBEC3H, CLNK, CFHR5, POMC, TMEM267, EBF3, SEC14L3, PCDHGA12, NPB, CPLX4, CLDN14,
DUSP26, NMUR2, BROX, POLR2F, POU4F2, ATP6V0D2, PSKH2, RNF39, TAS2R30, MRPS16, CDC20B, SUN3, ZMYND10, PAX8, FGFBP1, DHX36, TTC9B, MSX2, ZNF480, GP1BB, DPM2, TIE1, ASTL, HHEX, HMG20A,
H2AX, APOC4, INPP4B, HES2, DLX3, ZNF326, TTLL8, PPP1R26, LCN12, GRPEL2, CCR9, DEFB135, USH1G, S100Z, TACSTD2, F2, GBP4, CPA1, OR10A6, SCN3A, HIGD2B, PPDPFL, IRF9, CLDN34, DIABLO,
OTUD6A, PRR29, HLA-DOA, OR6J1, CFI, MATN2, TMIGD2, LRTM3, PNRC2, DRC7, TEKT5, PDF, SLC5A9, SPEGNB, MCHR1, OTC, TPPP2, ALDH3A1, C20orf202, C12orf76, SERPINA5, GRAP, PFN3, DRICH1, INHA,
IL19, C6, WDR38, SLFN14, ZNF536, SOST, CYGB, GUCY1A1, SP6, CDKN2B, KCNK9, MED7, NAGA, ALDH3B1, SMCO3, SPINT4, GUCY2F, PCK1, RTN4, SOX18, DERPC, NUPR1, RGS4, ANKRD55, ADTRP,
GGT5, TSKS, KLHL38, ST6GALNAC1, PRDM1, COX4I2, TCAP, UBA7, POC1B-DUSP6, EBF4, KLHL6, DHX32, UPK3A, INSYN1, EVI2A, GJB5, PCP4L1, CHCHD1, TMPRSS13, NPSR1, FES, ZSCAN5B, RNASE6, POC5, GPRASP2,
CARD14, PABPC1L2B, WFDC11, MPIG6B, RLN3, PSMB11, PRR18, IGFL2, OR52P1, NKD2, OR56A4, LRRD1, C7orf57, ELOVL3, GAS2L2, ANXA1, CX3CL1, IGFBP2, ALG13, AREG, CFB, ZP1, PHB2, PRG2, CNGB1,
BRWD1, ADCK5, HAUS1, HS3ST6, DYTN, ATOH7, CD8B, FNDC1, FGF16, AADACL4, HSPA1L, ADGRG3, C8orf74, MSANTD1, HLX, ALOXE3, IZUMO3, SPANXB1, HORMAD1, OVOL1, WNK4, COG6, NTN5, NINL, GLI3,
CRHBP, MAB21L3, CIMIP2B, SFTPB, CYSLTR1, GATAD2A, CPLANE2, ZNF365, AUNIP, CCDC121, C2orf72, ABO, TSPAN19, OXLD1, ZC3H11C, SRSF8, GNPDA2, COX7A1, APOH, EPPIN, GAGE10, PYROXD2, TF, GPR75, PRMT6,
UBE2U, NPIPB7, GUCY2D, NPIPA9, LPAR3, DEFB131A, PHOSPHO1, PRPSAP1, HOXD3, EZH1, DRC1, SLC25A46, LRRC10B, NOC2L, SLC34A3, OOSP1, CDKN2D, BANF2, TMEM74, DHRS7, SLC25A44, OXER1, MILR1, MAT2A
